CAND1
Homo sapiens, Harmonizome dataset CM4AI KOLF21J CRISPRi Gene Perturbation Atlas

cullin-associated and neddylation-dissociated 1.  (NCBI Entrez Gene Database, 55832)

Set type: gene perturbation
Association: gene-gene perturbation associations by differential expression of gene A following perturbation of gene B
Measurement: gene expression by RNA-seq

Increased expression (245):
ABCC9, DDO, RRAD, OR10A6, PAX2, MYOM2, RFPL2, UBE2U, CXCL2, NLRP10, UMODL1, SOX18, TNNI1, EPPIN, AGTR1, ROBO4, BSND, CD14, CELF6, SPINK7, CABP4, TXNDC8, MAGEA4, OR1A1, KCNE2,
MROH6, SLC10A5, NR4A2, CENPE, FOLH1, SGCA, RNASE6, RNASEL, SMCO3, NR2F2, ANKRD30A, GPAT2, SLC22A7, MYL7, S100A1, GNRHR, LIMD2, TAS2R19, BMP5, PTGS1, MYO16, MRC1, ETV7, GSTT2, ICAM5,
ABCC3, COXFA4L2, SPATA46, CABCOCO1, RTL9, H1-6, ZNF728, ZNF726, SCEL, ADGRG7, RCVRN, ELOVL3, SLC49A3, ODAD2, H2AC1, SPMIP9, SPATA31H1, LY6S, PRR20G, KIF1C-AS1, TMDD1, SPMIP3, MDFIC2, RHEX, MINDY4B,
LMNTD2, TMPRSS7, GOLGA7B, MSX1, CATSPERD, PCDHB12, PPP2R5E, FPR3, KLHL35, TSSK4, GPR75, SIX2, C1orf162, KLRF1, KCNT1, XKR3, CINP, SPATA22, LY6H, KL, SYT15, SAMD11, SAA1, GJD2, RASAL3,
COX4I2, LOXL4, OR56A3, TRADD, SERINC4, SPINK9, COX6A2, C2CD4B, LMOD3, LYL1, TEX19, KIAA1210, KLK7, FAM177B, SLC6A17, RAD51AP2, UBQLNL, CYP26B1, CLRN1, HSPA1L, GLOD5, NOX1, CAMK2A, ERICH6B, CALHM1,
ITGA10, ANKRD53, ARHGAP40, LAMB4, CNR2, FBXO15, SYT8, GCNT3, OR52N2, OR52N4, NR1D1, NLRP14, KCNA5, TRHR, SMIM17, HTR1B, GSTA1, OTOP2, CYTH4, CLEC1A, EFCC1, DEFB135, FOXF2, ERVV-1, BCL2A1,
DES, DDX4, PSORS1C1, NUTM2A, MAEL, PDCD4, ANKRD62, MAGEB17, COL11A2, GH2, MMP3, HHIPL2, CLNK, ADAM20, TGM5, ATP6V0D2, CLCNKA, CYP3A43, ANKRD2, CLCA1, GABRD, PCDHGB5, FBXO39, GRIN1, KRTAP5-11,
ABCG8, GAL3ST2, KCNK4, EBF2, RAB31, BSDC1, TESMIN, MOB4, FILIP1L, CYP27C1, TIA1, HINFP, FTH1, ACE, TMTC3, RAB5A, PLEKHM2, VPS13D, RTN2, ASGR2, SYCP1, H1-1, COX19, ZNF358, TP53INP2,
ANGPTL4, SRL, XCL1, KCNH8, ZNF30, CHN2, PCMTD1, SERF2, RPL3, LAMA5, CCDC172, PTPRR, ARHGEF1, PPIA, KIF1C, DYM, RACK1, DLGAP1, DOK1, PCDH11X, RALYL, LYPLA2, DMRTA1, FTL, NDUFB3,
DAGLA, DYSF, CCNB2, FDFT1, CISD3, DENND3, ATG4C, DOCK7, COPB2, MPST, PNPT1, DEPTOR, DOK4, NELL2, TNRC6C, LRRC4B, ITPR2, RPS25, WDR25, SPCS2

Decreased expression (115):
- BCAN (brevican)
- MICALL2 (MICAL like 2)
- CRTC2 (CREB regulated transcription coactivator 2)
- WDSUB1 (WD repeat, sterile alpha motif and U-box domain containing 1)
- SLC11A2 (solute carrier family 11 member 2)
- FAS (Fas cell surface death receptor)
- TFAP2E (transcription factor AP-2 epsilon)
- ZNF365 (zinc finger protein 365)
- ZNF25 (zinc finger protein 25)
- SS18L2 (SS18 like 2)
- SLC26A5 (solute carrier family 26 member 5)
- RASGRF2 (Ras protein specific guanine nucleotide releasing factor 2)
- A4GALT (alpha 1,4-galactosyltransferase (P1PK blood group))
- CNDP1 (carnosine dipeptidase 1)
- FXYD2 (FXYD domain containing ion transport regulator 2)
- MSANTD1 (Myb/SANT DNA binding domain containing 1)
- SOWAHB (sosondowah ankyrin repeat domain family member B)
- TNS4 (tensin 4)
- ADRA1B (adrenoceptor alpha 1B)
- FCGR2A (Fc gamma receptor IIa)
- A1CF (APOBEC1 complementation factor)
- COL8A2 (collagen type VIII alpha 2 chain)
- CCDC68 (coiled-coil domain containing 68)
- SLC46A2 (solute carrier family 46 member 2)
- ALOX15 (arachidonate 15-lipoxygenase)
- CES3 (carboxylesterase 3)
- TMPRSS11F (transmembrane serine protease 11F)
- HPCAL4 (hippocalcin like 4)
- RDH16 (retinol dehydrogenase 16)
- NHLRC1 (NHL repeat containing E3 ubiquitin protein ligase 1)
- REEP1 (receptor accessory protein 1)
- STYXL2 (serine/threonine/tyrosine interacting like 2)
- FGF18 (fibroblast growth factor 18)
- CNGB3 (cyclic nucleotide gated channel subunit beta 3)
- LYPD5 (LY6/PLAUR domain containing 5)
- PSKH2 (protein serine kinase H2)
- HTR1E (5-hydroxytryptamine receptor 1E)
- CD226 (CD226 molecule)
- SLC52A1 (solute carrier family 52 member 1)
- GNMT (glycine N-methyltransferase)
- TSPAN16 (tetraspanin 16)
- ATMIN (ATM interactor)
- N4BP2L1 (NEDD4 binding protein 2 like 1)
- AGAP4 (ArfGAP with GTPase domain, ankyrin repeat and PH domain 4)
- RAMP1 (receptor activity modifying protein 1)
- WBP2NL (WBP2 N-terminal like)
- NUTM2E (NUT family member 2E)
- SEMA4F (ssemaphorin 4F)
- COG7 (component of oligomeric golgi complex 7)
- ATOSB (atos homolog B)
- LAG3 (lymphocyte activating 3)
- TTYH2 (tweety family member 2)
- OLFM3 (olfactomedin 3)
- CAND1 (cullin associated and neddylation dissociated 1)
- OR1F1 (olfactory receptor family 1 subfamily F member 1)
- GRAMD1B (GRAM domain containing 1B)
- SFXN5 (sideroflexin 5)
- CYGB (cytoglobin)
- MCOLN1 (mucolipin TRP cation channel 1)
- TRPV1 (transient receptor potential cation channel subfamily V member 1)
- CYP11A1 (cytochrome P450 family 11 subfamily A member 1)
- PCDH7 (protocadherin 7)
- PCTP (phosphatidylcholine transfer protein)
- TEX14 (testis expressed 14, intercellular bridge forming factor)
- SLC44A2 (solute carrier family 44 member 2 (CTL2 blood group))
- IPO9 (importin 9)
- LIN52 (lin-52 DREAM MuvB core complex component)
- XAB2 (XPA binding protein 2)
- CACTIN (cactin, spliceosome C complex subunit)
- BRI3BP (BRI3 binding protein)
- BOLA1 (bolA family member 1)
- GAS2L1 (growth arrest specific 2 like 1)
- ZNF121 (zinc finger protein 121)
- CDKL4 (cyclin dependent kinase like 4)
- TMEM229B (transmembrane protein 229B)
- OR56A1 (olfactory receptor family 56 subfamily A member 1)
- UBXN2A (UBX domain protein 2A)
- TBL1X (transducin beta like 1 X-linked)
- UAP1L1 (UDP-N-acetylglucosamine pyrophosphorylase 1 like 1)
- RNF38 (ring finger protein 38)
- CFAP100 (cilia and flagella associated protein 100)
- RABGAP1 (RAB GTPase activating protein 1)
- SPARCL1 (SPARC like 1)
- ZNF268 (zinc finger protein 268)
- VTA1 (vesicle trafficking 1)
- ZNF507 (zinc finger protein 507)
- FAF1 (Fas associated factor 1)
- BCKDHA (branched chain keto acid dehydrogenase E1 subunit alpha)
- FAM117A (family with sequence similarity 117 member A)
- SDC3 (syndecan 3)
- ADAM33 (ADAM metallopeptidase domain 33)
- HSD17B1 (hydroxysteroid 17-beta dehydrogenase 1)
- SYMPK (symplekin scaffold protein)
- GPER1 (G protein-coupled estrogen receptor 1)
- PRDX2 (peroxiredoxin 2)
- PKD1L3 (polycystin 1 like 3, transient receptor potential channel interacting)
- PXMP2 (peroxisomal membrane protein 2)
- MRPS12 (mitochondrial ribosomal protein S12)
- PLCB3 (phospholipase C beta 3)
- ZNF607 (zinc finger protein 607)
- AP5B1 (adaptor related protein complex 5 subunit beta 1)
- GRWD1 (glutamate rich WD repeat containing 1)
- IFNAR2 (interferon alpha and beta receptor subunit 2)
- SYP (synaptophysin)
- EEFSEC (eukaryotic elongation factor, selenocysteine-tRNA specific)
- WSCD1 (WSC domain sialate O sulfotransferase 1)
- RMND5A (required for meiotic nuclear division 5 homolog A)
- CFTR (CF transmembrane conductance regulator)
- MIER2 (MIER family member 2)
- ENPP2 (ectonucleotide pyrophosphatase/phosphodiesterase 2)
- NEURL1 (neuralized E3 ubiquitin protein ligase 1)
- GLMN (glomulin)
- PPP2R3B (protein phosphatase 2 regulatory subunit B''beta)
- ZNF649 (zinc finger protein 649)
- DGKI (diacylglycerol kinase iota)
